S-Adenosyl-L-methionine (disulfate tosylate)_LoVo
Homo sapiens, Harmonizome dataset Tahoe Therapeutics Tahoe 100M Perturbation Atlas

S-Adenosyl-L-methionine (disulfate tosylate) perturbation in LoVo cell line (Tahoe Therapeutics)

Set type: drug perturbation
Association: gene-drug perturbation associations by differential expression of gene following drug perturbation
Measurement: gene expression by RNA-seq

Increased expression (100):
KRT8, ZSWIM6, FAT1, IMMP2L, EEF1A1, MYH9, MYO1E, HNRNPA2B1, EZR, EPS8, INTS6, CTBP2, MSI2, HSP90AB1, THSD4, HSPA8, DSPP, RIMKLB, EIF4G2, FLNB, PRELID2, PTPRK, RNF213, PKM, PDE4D,
SERINC5, MPRIP, CCSER1, MYO5B, ARIH1, IGF1R, GMDS, LMO7, RAD51B, SLC12A2, PTPRG, POTEF, ARHGAP26, FOXP1, CTNNA1, SPTAN1, PPP3CA, HSP90AA1, EXT1, SLCO1B3-SLCO1B7, CATSPERB, HNRNPH1, SPTBN1, ASPH, SPINK13,
SMYD3, PEAK1, PCBP2, ITGA6, TRAPPC9, EEF2, EXOC4, NEDD4L, NPM1, GCNT3, SFPQ, ACTN4, LPP, SLTM, LRBA, PDLIM5, ERC1, PPFIBP1, SP100, DYNC1H1, MBNL1, PLEC, DENND1A, WNK1, DDX5,
AKAP13, RPL3, OGDH, PARD3B, NCOR2, AGAP1, NR4A1, CEMIP, LRPPRC, TNFAIP8, CNOT1, SMAD3, LOC105378220, FHIT, DOCK5, SND1, SPON1, DST, AHNAK, TRIO, ARL15, NAB1, FRMD5, CCND2, HNRNPA1

Decreased expression (100):
TPT1, RPLP1, HSP90B1, RPS8, RPS6, RPLP0, RPS12, RPL35A, RPL37A, RPL34, PTMA, RPL9, RPS13, RPL26, RPL37, PTPRR, RPS25, RPLP2, RPS27A, HSPA5, RPL31, RPL38, GOLGA4, RPS19, HLA-B,
CALU, RPL12, RPS29, RPS3, RPS24, RPL36, RPS23, TMSB10, RPS14, RPS27, RPL30, RPL11, EIF1, RRBP1, IFI6, RPL27A, MDM2, TAX1BP1, RPL36A, GFPT1, S100A6, TSPAN8, IL1RAPL1, RPL39, GCC2,
RACK1, PDIA3, PLAC8, RPS16, RPL7A, AGR2, KCNK1, RPS10, RABGEF1, SEC31A, TPM4, RPS21, CHCHD2, ACBD3, RAB5A, RPS20, AKAP9, IER3, RALA, RAB1A, GAPDH, GDF15, ERO1A, NPSR1, S100A10,
HLA-E, TMEM41B, RPL19, ISG15, RPL8, VDAC1, FTL, RPS11, EIF5B, SLK, MON2, TMEM263, ARFGAP3, KPNB1, SRP54, RPL35, RIGI, RPL7, COPB1, TMF1, UQCRB, EGR1, RPS15, SEC24D, TTC3
